# Rna-Binding Acinus Component Junction GSE81460 1

Organism: Homo sapiens
Source: Enrichr library RNAseq Automatic GEO Signatures Human
Set type: genes differentially expressed between conditions of a GEO RNA-seq study

Up-regulated or higher (250):
A2M, ABCC3, ABCC5, ACP2, ADA, AGR2, AGTPBP1, AHI1, AK3, AKR1C1, AKR1C2, AKR1C3, ALDH3A2, ALDH3B1, ANKH, AQP3, ARHGAP18, ARL6IP4, ASPH, ATP8A1, BCKDHB, BDNF, BST2, C1QTNF6, CACNA2D3,
CCN5, CCPG1, CD59, CD63, CD70, CD81, CD99, CD99L2, CDH10, CHID1, CHMP3, CHPF2, CLCN3, CLIP4, CLU, CNTN1, COL15A1, COL4A6, CPA4, CPEB4, CRTAP, CTBS, CTSB, CTSC, CTSD,
CTSL, DCTN5, DDOST, DELE1, DISP1, DLG2, DNAJB4, DNAJB9, DNER, DSEL, EEF1A1, EEF1G, EEIG1, EGFLAM, ERAP1, ERGIC1, ERMP1, ETNPPL, EXOC4, EXT2, FAM234A, FBXL2, FBXW7, FGFBP1, FTH1,
FUCA2, G6PD, GALNT5, GCLC, GDF15, GLB1, GLIPR1, GLP2R, GNPTG, GNS, GOSR2, GPC1, GPR107, GPR37, GSN, GSTK1, GSTM3, GTF3C3, HIBADH, HMOX1, ID2, IDUA, IGFBP3, ITFG1, ITGB8,
ITGBL1, ITM2B, JMJD8, KIAA0319L, KITLG, KYNU, LAMB3, LAMP1, LGALS3BP, LGR4, LHPP, LMAN2, LMO4, LRP10, LRPAP1, LRRC75A, LUM, MAGED2, MAN2B2, MAP2, MAPK4, MDM2, MET, MFSD1, MGST2,
MSLN, MTG1, MTRNR2L1, MTRNR2L11, MTRNR2L12, MTRNR2L6, MTRNR2L8, NACC2, NADSYN1, NCKAP5, NCOA7, NEBL, NECAB3, NIPSNAP3A, NKD2, NLRP1, NPDC1, NPTX1, NQO1, NRBP2, NRCAM, NRIP1, NSUN5P2, NUDT9, OPN3,
OSBP2, P4HA2, P4HB, PARP4, PBXIP1, PDE7A, PERP, PIR, PLCD3, PLD3, PLK2, PLPP3, PON2, PPIC, PRSS23, PSAP, PTPRK, PTPRM, PXDN, RDX, RETREG1, RHOBTB1, RNASEH2C, RPL10, RPL13A,
RPL27A, RPN2, RPS12, RPS18, RPS27, RPS27L, RPS28, RUSF1, S100A10, SCARA5, SEC24D, SEC31B, SELENOP, SELENOW, SEMA3C, SEMA6D, SERPINB5, SESN1, SH3BGRL, SH3GL2, SIL1, SLC12A3, SLC1A3, SLC22A5, SLC25A6,
SLC35B3, SLC35F5, SLFN5, SLPI, SMOC1, SMPD1, SNX2, SPINK5, SPPL2A, ST7, SVIL, SYNPO, TAF10, TCF25, TENT5A, TGFBR2, TGFBR3, TM2D1, TMED10, TMED3, TMED7, TMEM106B, TMEM33, TMEM59, TMEM9,
TMEM9B, TNFRSF10D, TNFSF9, TOMM20, TPT1, TRIM16, TRIM16L, TRIML2, TSPAN13, TSPAN3, TSPAN8, TXNRD1, UBLCP1, UGDH, UXS1, VEPH1, VIPR1, VIPR2, WBP1L, WNT5A, ZMAT3, ZNF467, ZNF580, ZNF641, ZSCAN31

Down-regulated or lower (250):
PITPNM1 CDC20 PHF6 HOXB9 PCLAF FSTL1 AURKA RPS6KA4 MZT1 NEK2 MT1E CDC16 TPX2 RRM1 STARD8 MARCKSL1 MKX ACLY N4BP3 ETS1 RPA1 SRP9 CYB5D1 PNRC2 SH2D2A
ANLN ITPRIP ACAD11 MATN2 ADD3 RBP7 MAD2L1 NID2 CD46 OXCT1 FOXRED2 MST1R AURKB DBNDD2 TAP1 NEXN GRHL1 BCL2L2 CNN3 TIMCC PAN2 IDH2 SRPRA INSIG1 POGLUT3
TTF2 CKB ASS1 MIMS2 KLHL23 GRSF1 BZW2 DDX39B FKBP5 LAMC3 LSM14B NUP42 KRT18 MYLK PRR11 TSLIG3B DDX18 CAPN7 C4orf46 B4GALNT1 STAT5A DEPDC1 CENPA IQGAP3 ESPL1
SERBP1 DBF4B MRPS17 DR1 PMP22 SOWAHC HBA1 ZNF326 ZNF75D TUBB3 TMED7-TICAM2 SLC26A2 PTGER3 ACIN1 MAPK6 DHX15 RASSF3 MUC13 PLK1 NCAPD2 UBE2W ARHGEF39 CCNB2 YBX2 PIMREG
HNRNPU RAB21 SCRN1 PLEKHG4 OAF MFAP5 CORO1C LPL KIF2C UNG KLF11 USP13 PFN2 HMGN4 FAM120AOS RFX5 ZNF655 FGF2 RBM3 GLO1 CCNB1 OTULINL IFRD1 STARD3NL TOP2A
DENND5A FERMT2 AASDHPPT RFLNB KIF20A LARGE2 PCYT2 AIF1L AXL HERC4 BIVM MT2A ATL3 H2AZ1 SPAG5 SUSD2 HMGN2 KIAA1143 PCMTD2 ATXN7L3B DDB1 HKDC1 GIPC3 CLN6 NUP93
TIPRL IPO9 NUF2 ITGB4 RNF157 GCNT2 TOP2B MAPK1IP1L LMNB1 RAI14 LRRC8B SCARB2 CHML FUS TFR2 ARL10 CRABP2 ARPP19 DMKN SLC25A43 SLC44A2 ANAPC7 DNAJC19 UBASH3B XPO5
BPNT2 NES SOCS2 CDCA3 SLC4A7 H1-0 TPP2 MSMO1 TMPO STC2 CDC25C GAB2 DOCK4 HMGB2 PTPRF VPS29 EIF4E3 FKBP3 CTPS1 H2AZ2 TNNT1 COL4A1 UBE2N MLLT11 NCEH1
PFKM SH3BP2 ATF4 SMIM30 ATP1A3 C5orf24 REEP4 INHBB TLE2 GCC2 CLOCK PHF19 GTSE1 NEMP1 TINAGL1 ECT2 CEP20 LGALS1 ERBB2 PRPF4 PIGW RPIA FITM2 F12 PAQR4
TCF19 TCTA NUCKS1 DDX5 HNRNPD EMB CCNA2 KIF14 HMMR ABCA3 CPOX SOAT1 UHRF1 STMN1 PHLDA1 EIF1AX SLC19A2 NELFCD PPA1 HK2 PRKRA TP53BP1 ILF3 DHX33 LEPROT

Study: GSE81460
